Set: A549 TUBASTATIN A HCL 10UM 24H
Species: Homo sapiens
Database: Enrichr library Sciplex Drug Perturbation Signatures 2025
Set type: genes differentially expressed after treatment with a drug or compound
Resource: https://jaspar.elixir.no/

Up-regulated or higher (500):
ABCG2, ABHD12, ABHD18, ABHD2, ABTB3, ACOT9, ACTG1, ACTN1, ACTN4, ADAM9, AGR2, AHCTF1, AKR1C3, AKT3, ALCAM, ALDH1A1, ALDH3A1, ANAPC5, ANKIB1, ANKRD28, ANO6, ANTXR1, ANXA1, AP2B1, AP3B1,
APLP2, ARHGAP18, ARHGAP21, ARHGAP24, ARHGAP35, ARL4C, ARMH3, ARPC1B, ARPC2, ARPP19, ASAP1, ASPM, ASTN2, ASXL2, ATAD1, ATP1A4, ATP1B1, ATP2B1, ATP2B4, ATRX, AUP1, AUTS2, BABAM2, BBX, BCOR,
BICC1, BICD1, BMP6, BRAF, BRCA1, BRIP1, BRWD1, BSG, BTBD7, C1RL, CADM1, CADM2, CALD1, CALM1, CALM2, CALR, CAMK1D, CAMK2D, CARMIL1, CASK, CATSPER2, CAVIN1, CCDC186, CCDC47, CCDC80,
CCNI, CD151, CD81, CDK5RAP2, CDYL, CEACAM6, CEMIP, CENPB, CEP128, CEP350, CEP89, CFAP44, CHRNA5, CHST11, CHSY1, CKAP4, CLDN2, CLIP1, CLU, CMSS1, CNNM1, COL4A4, COL5A2, COLGALT1, COX6A1,
COXFA4, CREG1, CTSD, CXXC1, CYB5B, CYFIP2, CYP24A1, CYTH1, DAG1, DBI, DCBLD2, DENND5B, DHCR7, DIAPH1, DIAPH2, DIXDC1, DKK1, DNAH14, DNAJC10, DNAJC22, DNM3, DNMT1, DOCK4, DOCK5, DPYSL2,
DSG2, DSPP, DST, DTL, DTNB, EBF1, ECE1, EEF1A1, EHD4, EHMT1, EIF3A, EIF4G1, ELL2, ELOVL6, EMC10, EMP2, ENAH, ENO1, ERC2, EXOC4, EXOC6B, EYA4, F11R, FADS2, FAM120B,
FAM135A, FAM13A, FIGN, FLNA, FMNL2, FN1, FOXN3, FOXP1, FRAS1, FRMD5, FSTL4, FTH1, FTL, FXYD5, GABRB3, GALNT1, GALNT10, GANAB, GDNF, GJD3, GLB1, GLI2, GLIS3, GLRX3, GNPTAB,
GPC1, GPX2, GRAMD1B, GRB2, GRN, GSK3B, HDAC4, HDAC9, HDHD3, HECW1, HID1, HIVEP1, HIVEP3, HM13, HMGA1, HMGCS1, HNRNPD, HSP90AA1, HSP90B1, HSPA4, ID1, ID3, IGFBP4, IRF2BP2, ITGB1,
ITM2B, ITM2C, ITPRID2, JAZF1, KCNT2, KCTD1, KIAA0319L, KIAA1217, KIF21A, KIF23, KIF3C, KIF5B, KIRREL1, KLHL29, KLHL5, KLHL8, KMT2A, KRT18, KRT19, KRT7, KRT8, KTN1, LAMB1, LAMC1, LAMP2,
LATS2, LGALS1, LGMN, LIMS1, LMAN2, LMF2, LRIF1, LRP10, LRP11, LRP12, LRPAP1, LRRC49, LTBP1, LXN, LY6E, MACROD2, MAML3, MAP1B, MAP7, MARCKS, MATN2, MAVS, MBOAT2, MCM7, MCMBP,
MED12L, MED13L, MEGF8, MEGF9, METAP2, MFGE8, MGAT5, MISP, MITF, MKI67, MLEC, MLXIP, MMAB, MMS22L, MORC4, MOSMO, MPG, MRPL13, MTF2, MTUS1, MUSK, MYCBP2, MYDGF, MYO9B, NAA20,
NAV3, NBEAL1, NCKAP1, NDUFS1, NEMP1, NF1, NFAT5, NHS, NIPSNAP1, NPM1, NRCAM, NRG1, NRP2, NTRK3, NUP107, ORAI2, ORC5, OSBPL1A, OSMR, P3H1, P4HB, PABPC1, PALLD, PAPPA, PARD3,
PATJ, PBX1, PCNX2, PCYOX1, PDCD5, PDCD6IP, PDE1C, PDE4B, PDIA3, PDIA4, PDIA6, PDLIM5, PDSS2, PDZD8, PEG10, PFN1, PGRMC1, PGRMC2, PIK3C2A, PKM, PLA2G4A, PLCB1, PLD5, PLEKHH2, POLA1,
POLA2, POLR2I, POLR2L, PON2, POTEF, PPFIBP1, PPM1G, PPP1CB, PRDX5, PRRC2C, PRSS23, PSMA1, PSMA5, PSMA7, PSMD1, PSMD14, PTBP3, PTEN, PTTG1IP, QSER1, RAB29, RAB3B, RABAC1, RAD51B, RAI14,
RBM20, RDX, RHOQ, RNF213, RNF217, RNF24, RNF38, ROBO1, RPL10A, RPL15, RPL18, RPL27A, RPL31, RPL34, RPL35, RPL37A, RPL38, RPL39, RPL4, RPL7A, RPLP0, RPLP1, RPS11, RPS16, RPS2,
RPS6, RPS6KA3, RRAS, RRBP1, RTN4RL2, S100A11, S100A4, S100A6, SAMD12, SCARB1, SCARB2, SCD, SCN8A, SEL1L, SELENOI, SEMA3A, SEMA3C, SEPTIN11, SERBP1, SERGEF, SFMBT2, SFT2D2, SFTPA2, SFXN1, SH3KBP1,
SH3PXD2A, SH3PXD2B, SHLD1, SIPA1L1, SLC12A2, SLC15A4, SLC27A2, SLC35B4, SLC35F3, SLC38A1, SLC38A6, SLC39A6, SLC7A11, SLC7A2, SLIT3, SMARCA4, SMARCC2, SMIM14, SMIM44, SMYD3, SNAP25, SNF8, SNRNP70, SNRPB, SOX4,
SPOP, SPTBN1, SPTLC2, SRP14, SSBP2, STOX2, STXBP5, SUPT20H, SUZ12, SYNE2, SYT1, TAGLN2, TANC2, TBC1D1, TBC1D5, TBL1XR1, TCF7L2, TGFB1, TGFBI, THADA, THSD4, TM4SF1, TM7SF3, TM9SF3, TMBIM6,
TMC7, TMEM156, TMEM181, TMEM245, TMOD3, TMSB10, TNFRSF1A, TP63, TRAM1, TRERF1, TRIOBP, TTF1, TTLL4, TUBA1B, TUSC3, TXNDC12, UBA1, UBA6, UBB, UBC, UBE2E1, UBE2E2, UBE4A, UBL4A, UBR4,
UCHL1, UGDH, UNC45A, USF2, VCL, VPS72, WDFY1, WDPCP, WIPF1, WNK1, WNT7B, WWC3, WWTR1, XPO1, XRCC4, ZC3H3, ZFHX3, ZFP36L1, ZKSCAN1, ZMYND8, ZNF280C, ZNF280D, ZNF281, ZNF704, ZNF827

Down-regulated or lower (499):
ARHGAP5, ACACA, HNRNPL, NFIB, SIPA1L3, C5, UBA2, BTG1, DIS3L2, YWHAZ, TMEM41B, MDM2, GNAQ, LETMD1, MSI2, BMPR1A, PPP1R9A, HPCAL1, CDS2, KMT2D, SEPTIN6, PLOD2, ECPAS, LIN28B, CCAR1,
MYO10, EIF2B3, SCAF8, UBN1, WDR35, SRSF11, WDR20, CLIP2, IGF2BP3, ABCC3, WDFY3, PPP2R5A, PRKCA, LRMDA, LARP4B, TEAD1, NHSL1, BIRC6, FBXO17, KLF5, PAK4, VWA8, CYFIP1, XPR1, MYO18A,
STAT3, ITCH, RBPMS, PIK3CB, KANK1, ACTR3, MAPKAP1, SLC16A5, RAB6A, SETBP1, LLGL2, SETD2, ELMOD3, MLLT3, EFNA5, TUT4, SEC31A, C2CD5, UBE2R2, PHF3, EPB41L5, R3HDM2, ENOSF1, ATE1, AOPEP,
NPEPPS, LSM14A, CNTN1, VIM, MTHFD1L, FAF2, PTP4A1, SQSTM1, PRPF3, LCLAT1, VPS53, NCOA3, PUM3, RHPN2, SNX13, PARD3B, MICU2, AKR1C2, SMARCC1, RBM15, CPLANE1, YWHAQ, TGFB2, HSCB, SLTM,
TALDO1, CSGALNACT1, TBL1X, YAP1, FHIT, SEC24D, PELP1, PDGFD, GLG1, CCDC138, UNK, PPP1R13B, ACSL3, NEB, WSB1, GTF3C2, P4HA1, FBXL20, RBM39, ANKRD27, HDAC8, SERPINA2, VMP1, RACK1, LEO1,
CMIP, SEPTIN9, STIL, NVL, DNM1, COG4, FOXK1, RUFY1, DDX46, ALDH3B1, SPPL2A, APBB2, RBM23, SERPINB1, CRK, NT5C2, RAP1B, RHOBTB1, PDE8A, NUFIP2, POLR2B, TNRC18, PRR11, OGA, UBE2K,
TGOLN2, PROSER2, NMT1, ANKLE2, DIP2C, SLMAP, MYO1D, SPAG9, TSC22D1, NPAS2, ARFGAP3, TXNDC11, SSH2, PLAA, PLEKHM1, USP9Y, NFE2L2, PTPRA, GRAMD1A, EXT1, BASP1, CCT4, TGFBR3, CAMKMT, KPNB1,
GPC6, VEZT, SNRNP200, CKAP2L, ZXDC, ELMO1, RNF19A, PCSK7, MYADM, ZBTB20, NSRP1, ZNF33A, PPP4R3A, HIPK2, PTP4A2, PSMA3, ZFAND3, DNAJA3, GFPT1, PCM1, USP32, AVL9, CCDC12, ATP1B3, OPA3,
USP3, TAF2, CNOT7, BMPR1B, VCP, ALG8, MUC5B, PTPN12, XIAP, DOCK1, STK24, MAP3K14, LARP1B, SLC7A5, PTPRS, PPP3CC, ZRANB3, DSCAML1, ATXN2, GPR39, PBRM1, NUMB, SNX14, DDX42, WAC,
LSM12, ZZEF1, DNAJC2, RSL1D1, OSGIN2, NSMCE2, RAB10, CHD1, PALS2, SDAD1, TMTC2, RHOF, SOS1, HERC4, ST3GAL2, PDE4D, ERRFI1, TGFBR2, MAPK8, ARFGEF2, GAPDH, ANKFY1, IGSF11, NOL10, TXNRD1,
CMTM4, CENPF, TFPI, PTGR1, KMT2C, EIF3E, NPLOC4, PPP6R3, ST6GAL2, AK1, LCOR, TET3, GCNT3, EEF1D, KDELR1, CUEDC1, RNF111, IER3, GOSR1, ITSN2, UBASH3B, SLC39A14, CTNNA1, PAFAH1B1, DNAAF9,
SNX4, MTFMT, CENPP, IDE, TMEM248, UBP1, NT5C3A, VPS13B, AGPAT3, LUC7L, LRP8, GNA13, RHOA, LUC7L3, TUBD1, PDE3A, TSG101, CDC27, GCNT2, NIPBL, ANKRD18A, MRTFA, TBC1D9B, CCND3, AKAP13,
STX8, PRPF4, GMDS, ZNF609, FBXW11, METTL16, LRP6, PACSIN2, ANXA2, ATXN3, MLPH, PDE10A, VTI1A, ANP32B, GPATCH2L, TNRC6B, FAM91A1, JMJD1C, ZNF638, TMEM164, PLEKHA5, MYOF, DENND4A, CAPN2, GPATCH8,
BCAS3, TOP6BL, DAPK1, GPR135, AKR1B10, SRGAP1, FAM107B, CNTNAP3B, RPAP2, MKLN1, CUX1, PSME4, ARHGAP26, DIP2A, SECISBP2, KPNA3, SIK3, NOSTRIN, IWS1, EHBP1, HNRNPUL1, USP34, KIF13A, TCF12, RCOR1,
WDR33, LURAP1L, SLC30A5, MDM4, TTC17, NUCKS1, RNF216, PCDH9, SVIL, ABCC2, HIP1, KDM4C, PMEPA1, LOC112694756, RB1CC1, FAM177A1, TOM1L2, PTK2, ZNF207, SHANK2, ACOX1, SPNS1, HDGF, GNPDA1, UBXN2A,
FGD6, KYNU, OSBP, GNB1, VPS35L, PTPRM, NUP62, QRICH1, STRN3, SNRPD2, LDLR, KIAA0319, ZNF407, UCK2, SMAD2, TAOK3, PHGDH, TRAPPC8, LGR4, AKAP10, HSDL2, KIFC3, ASPH, RANBP17, RICTOR,
SPATS2, TNPO3, TUBGCP3, GPBP1, NR3C1, UBAP2, IGFBP3, ARHGEF28, MAPK14, APP, OPHN1, PIGU, USP24, CACNA2D1, CA12, RIOK3, PRPF8, MBTD1, DHRS3, FCGBP, PRC1, SH3D19, TNS3, DNASE1, DIP2B,
CNTNAP3, CDR2, TGIF1, MGLL, TRIO, RFX2, LPCAT3, ERMP1, NRDC, FARS2, MYO19, WWOX, KATNIP, ADAR, MIDN, RPL23A, PTPRK, RAB11FIP3, PTGES2, ARHGAP17, PCNP, TP53, KDM6A, FNDC3B, UBE2H,
HSPA9, NINL, PRKAR1B, USP47, ABI1, MPRIP, HOMER2, PTGS2, FOXO3, PSMD11, ZSWIM6, PSMD5, LHFPL2, MARF1, ABL1, PER2, RBM47, PDE8B, SHARPIN, TFG, SRSF4, SUPT6H, GON4L, CERT1, MZF1,
RIC1, FGA, RC3H1, TBC1D8, MCU, RAB1A, SLC25A25, SLC25A17, SPRED2, MYLK, USP36, PTPN9, SMAD3, MYO1E, TNFRSF10B, APPBP2, LIMD1, GMPS, FCHSD2, HEATR5B, LGALS12, ZZZ3, RPTOR, ABCC4
